Gene set: CA-00-AR16_0.1uM
Species: Homo sapiens
Database: Harmonizome dataset NIBR DRUG-seq U2OS MoA Box Gene Expression Profiles
Description: Dose=0.1uM, (E)-2-(1H-Benzo[d]imidazol-2-ylthio)-N'-(5-bromo-2-hydroxybenzylidene)propanehydrazide, soluble adenylyl cyclase inhibitor targeting ADCY10 (Novartis, 135496218)
Link: https://pubchem.ncbi.nlm.nih.gov/compound/135496218
Set type: drug perturbation
Association: gene-drug perturbation associations by differential expression of gene following drug perturbation
Measurement: gene expression by RNA-seq

Decreased expression (2):
MAGED1, RBPJ
